CPC006 VCAP 6H-BRD-K28907958-11.1
Homo sapiens, Enrichr library LINCS L1000 Chem Pert

Set type: genes differentially expressed after treatment with a drug or compound
Resource: https://clue.io/

Up-regulated or higher (42):
AGO2, AKR1C3, ALPK1, ANXA11, ANXA2P1, APEH, ARID5B, ASRGL1, CASP1, CCDC144A, CDK5RAP3, CENPC, CEP164, COX7C, DDB1, DNAH17, DOCK6, DVL1, EPS8, EPS8L2, GATA3, GNAT1, GPR22, GTF2H2B, GYG2,
HEMK1, HOMER2, INPP5D, ITGB3, LHCGR, MAP2K2, MEIS3P1, MTMR7, NBR1, NCR3, PKIG, PYY, SMNDC1, SYK, TRAPPC3, XBP1, ZWILCH

Down-regulated or lower (116):
ANKRD36BP2, CYP51A1, TRAM2, EDRF1, ITGB5, ZNHIT6, NOTCH1, APPBP2, ZNF787, FRAT2, ZNF79, NENF, LSR, FGF18, CD84, CHML, DAXX, COL4A6, H2BC5, CASP10, ASB1, CCND2, CD6, AMOT, EIF4G1,
GABBR1, TLR5, GTF2A1, GMPR2, DEGS1, BOP1, H2BC4, GMIP, CYP2D6, CHKA, ATM, HDAC6, CES3, ATP8B4, CNIH1, CDKL5, H2AZ2, ELMO1, ZNHIT3, GK, GFI1B, BTN3A1, CDH18, ARHGDIB, ZSCAN12,
CLDN9, ARMC8, ZNF783, ZNHIT2, ANKRD27, DBN1, MTERF3, GP9, HNRNPC, CHST7, GPATCH3, FERMT2, CENPA, GM2A, NIBAN1, ANKRD2, GPLD1, ACOT13, CHIC2, PROS1, INTS3, TIMM17B, ZC2HC1C, FRAT1, CD86,
CD47, COL5A1, FUBP1, ATP6V0C, PRUNE1, BAD, CCNO, C2CD2, GRK3, OXCT1, H2AC8, TFDP1, WASF3, ARHGEF10, LYRM1, BAHD1, FTSJ1, GSTA1, CCDC30, ACTB, AP4S1, MYL9, GUCA2B, ARHGEF40, CCNC,
COA1, ENOPH1, CNTLN, HBS1L, CEP135, STAT5B, AJAP1, PSME2, HROB, RPN1, CIC, DNAJC9, ARHGAP25, ATP5MJ, APAF1, GPR25
